Organism: Homo sapiens
Source: Harmonizome dataset CM4AI KOLF21J CRISPRi Gene Perturbation Atlas
Set type: gene perturbation
Association: gene-gene perturbation associations by differential expression of gene A following perturbation of gene B
Measurement: gene expression by RNA-seq

Increased expression (286):
LCAT, CCDC38, MUC20, CRYGB, ATOH8, AVP, CHD5, LIX1, GYS2, PODNL1, SPACA5, MEIKIN, TTLL2, AKR1D1, CA7, GADL1, NCKAP1L, CACNB3, CHRD, MS4A14, OR2AJ1, TMEM217, GLIS1, OR6A2, MPP4,
C12orf42, CLCF1, TMEM179, GALNT5, NR0B1, GTSF1, CEACAM20, PPM1M, IL33, SAMD15, KCNK15, PPP1R36, GPRASP1, SPARCL1, SEMA3G, ULBP3, CD180, FAM81B, OVOL3, TPH1, EBI3, SPDEF, TMEM184A, SLC45A2, MAFF,
FRMPD2, TMEM229B, SCRG1, NECAB3, FGF21, CARD14, PTPRB, CDH5, CHRND, PTPRN, RXFP1, HPCAL4, ZNF683, PLEKHG7, HLF, ACOT1, TAS2R30, FPR3, LTC4S, GPR6, SRL, ZNF582, FER1L6, SIX3, TMPRSS11D,
ADGRE3, IZUMO3, ALOX12, CIITA, TUBA3D, FLI1, CORO1A, TAL2, ZNF233, CA1, ARSF, REN, TNFAIP3, ASB17, LILRB3, HSD3B7, DHDH, NANOS3, OSGIN1, NCF1, TNFSF15, C1orf87, VDR, VSTM2A, PAX9,
EPHX4, C11orf87, TNNI3K, ACSL5, RSPH4A, STX19, SLC31A2, RHBDL1, APLNR, ALX4, HPS6, CTXN2, SPEF2, SEC14L3, ISL1, LYL1, SH2D4B, ZNF600, HTR1E, CDH10, CLEC4C, RSPH10B, WDR64, TMEM139, RASGRP3,
SERPINA5, GOLGA6L7, TAPBPL, PCDHAC1, LAMB4, LAMB3, H4C13, ZNF835, PRRT1B, GOLGA8R, EIF4E1B, ITGAD, ITGAM, H2BC17, NAT1, NKX6-2, ANKRD53, ELAPOR1, ODAPH, NT5C1B, CPXM1, CLEC4A, AKR7A3, H2BC13, DPH1,
CFAP126, CHST5, SLC52A1, TSKS, FZD9, FZD1, ACE2, HSPB9, ZNF471, PRG4, OR9Q1, CSF1, DCAF12L1, AZIN2, SHOX, SERPINB8, RTN4RL1, APOL1, FGF18, JPH2, PNPLA1, APOH, MAEL, CARD9, PRRX1,
TMIGD3, NPIPB15, AMIGO1, KCND3, SLCO2A1, HSPA1L, DGCR6, CMKLR1, CDHR5, WNT16, MAP3K19, NHLH1, C15orf62, PRDM7, A3GALT2, GAL3ST2, NLRC3, PRDM6, SHOX2, TMEM102, NBPF1, KCNH6, YJEFN3, MUC19, PALB2,
RNF144A, ROBO2, WWOX, HINT3, CHRM5, DCAF10, EXD1, PAQR8, PITPNM1, NUBPL, MOK, TMEM255A, MCM6, AP3B1, SLC35D4, DIS3, RMI2, TRAPPC11, GALNT4, NUDT22, SLC22A1, ATXN3, ZSWIM1, CENPE, AKAP12,
RCAN3, GTF2A1, ZNF84, RNF180, ZNF20, ARHGAP5, ABRAXAS1, PKDCC, CASKIN2, GCC1, RWDD2B, GOLGA8A, SMC1B, SYN1, CHRNA9, CEP83, C1orf52, DHRS7B, DGCR2, ZBTB8A, SMIM13, NECAB2, LSM6, FAHD2B, TMEM203,
PCNX3, TDRD5, SMARCB1, GIGYF1, LSG1, LMNB2, ALG12, MMD, BMS1, KCNMB2, LCMT1, TRPV1, CACUL1, PABPC4, CRABP1, LRRC9, TIMP3, NUP62CL, DMAC2L, RPA2, RHOH, PRR14L, C1orf210, RIC8A, AFAP1L2,
RASGEF1B, STIM2, TFCP2L1, SPMIP6, PSD2, FAM43A, MRPL36, ADD3, CHD3, ESR2, SLC9A6

Decreased expression (137):
- ZNF225 (zinc finger protein 225)
- KANK3 (KN motif and ankyrin repeat domains 3)
- RPP40 (ribonuclease P/MRP subunit p40)
- ZNF277 (zinc finger protein 277)
- ADGRA2 (adhesion G protein-coupled receptor A2)
- ZFAND2A (zinc finger AN1-type containing 2A)
- ZNF512B (zinc finger protein 512B)
- MOB3A (MOB kinase activator 3A)
- TMEM54 (transmembrane protein 54)
- ACY1 (aminoacylase 1)
- ZNF646 (zinc finger protein 646)
- IRAK2 (interleukin 1 receptor associated kinase 2)
- PCSK9 (proprotein convertase subtilisin/kexin type 9)
- CFAP95 (cilia and flagella associated protein 95)
- MIGA2 (mitoguardin 2)
- EHD3 (EH domain containing 3)
- AK3 (adenylate kinase 3)
- CENPI (centromere protein I)
- PCDHA10 (protocadherin alpha 10)
- FRMPD3 (FERM and PDZ domain containing 3)
- SLC15A1 (solute carrier family 15 member 1)
- ACCS (1-aminocyclopropane-1-carboxylate synthase homolog (inactive))
- GHITM (growth hormone inducible transmembrane protein)
- CERCAM (cerebral endothelial cell adhesion molecule)
- TMEM240 (transmembrane protein 240)
- C3orf62 (chromosome 3 open reading frame 62)
- NANOS1 (nanos C2HC-type zinc finger 1)
- CYP4Z1 (cytochrome P450 family 4 subfamily Z member 1)
- IL4I1 (interleukin 4 induced 1)
- FES (FES proto-oncogene, tyrosine kinase)
- DAAM2 (dishevelled associated activator of morphogenesis 2)
- PRODH (proline dehydrogenase 1)
- THSD1 (thrombospondin type 1 domain containing 1)
- POPDC3 (popeye domain cAMP effector 3)
- SPMIP8 (sperm microtubule inner protein 8)
- DNAH7 (dynein axonemal heavy chain 7)
- CDAN1 (codanin 1)
- PWWP2B (PWWP domain containing 2B)
- KIF25 (kinesin family member 25)
- ZSCAN20 (zinc finger and SCAN domain containing 20)
- CDHR2 (cadherin related family member 2)
- LINC02762 (long independently transcribed non-coding RNA 2762)
- NLRC5 (NLR family CARD domain containing 5)
- EPHA5 (EPH receptor A5)
- GLB1L2 (galactosidase beta 1 like 2)
- CNGB3 (cyclic nucleotide gated channel subunit beta 3)
- NOXA1 (NADPH oxidase activator 1)
- SCML1 (Scm polycomb group protein like 1)
- DDTL (D-dopachrome tautomerase like)
- FAM107A (family with sequence similarity 107 member A)
- PEBP4 (phosphatidylethanolamine binding protein 4)
- DYDC2 (DPY30 domain containing 2)
- BCORL1 (BCL6 corepressor like 1)
- CSPG4 (chondroitin sulfate proteoglycan 4)
- IL15RA (interleukin 15 receptor subunit alpha)
- NAGPA (N-acetylglucosamine-1-phosphodiester alpha-N-acetylglucosaminidase)
- NBPF14 (NBPF member 14)
- VWF (von Willebrand factor)
- TPTE2 (transmembrane phosphoinositide 3-phosphatase and tensin homolog 2)
- MAP3K10 (mitogen-activated protein kinase kinase kinase 10)
- ZNF217 (zinc finger protein 217)
- RNF103 (ring finger protein 103)
- TKFC (triokinase and FMN cyclase)
- CPE (carboxypeptidase E)
- GRPR (gastrin releasing peptide receptor)
- C20orf203 (chromosome 20 open reading frame 203)
- MET (MET proto-oncogene, receptor tyrosine kinase)
- KLHL24 (kelch like family member 24)
- JAGN1 (jagunal vesicle mediated transporter 1)
- RHOD (ras homolog family member D)
- HOMEZ (homeobox and leucine zipper encoding)
- TOGARAM2 (TOG array regulator of axonemal microtubules 2)
- H1-0 (H1.0 linker histone)
- CPNE8 (copine 8)
- WIPI2 (WD repeat domain, phosphoinositide interacting 2)
- SERINC5 (serine incorporator 5)
- RAF1 (Raf-1 proto-oncogene, serine/threonine kinase)
- GYG2 (glycogenin 2)
- PARS2 (prolyl-tRNA synthetase 2, mitochondrial)
- MTSS1 (MTSS I-BAR domain containing 1)
- CNBD1 (cyclic nucleotide binding domain containing 1)
- DNMBP (dynamin binding protein)
- CHMP4A (charged multivesicular body protein 4A)
- DDX18 (DEAD-box helicase 18)
- SIRT5 (sirtuin 5)
- PEG10 (paternally expressed 10)
- WDR45B (WD repeat domain 45B)
- FBN1 (fibrillin 1)
- MED18 (mediator complex subunit 18)
- JRK (Jrk helix-turn-helix protein)
- FAM234A (family with sequence similarity 234 member A)
- CDKN1C (cyclin dependent kinase inhibitor 1C)
- CNRIP1 (cannabinoid receptor interacting protein 1)
- FCHSD1 (FCH and double SH3 domains 1)
- BICC1 (BicC family RNA binding protein 1)
- PTPN4 (protein tyrosine phosphatase non-receptor type 4)
- PRSS16 (serine protease 16)
- C15orf61 (chromosome 15 open reading frame 61)
- THAP10 (THAP domain containing 10)
- GEMIN7 (gem nuclear organelle associated protein 7)
- ZXDC (ZXD family zinc finger C)
- VAC14 (VAC14 component of PIKFYVE complex)
- NOC2L (NOC2 like nucleolar associated transcriptional repressor)
- N4BP2 (NEDD4 binding protein 2)
- H2BC15 (H2B clustered histone 15)
- MAGEL2 (MAGE family member L2)
- TIGD2 (tigger transposable element derived 2)
- MTMR14 (myotubularin related protein 14)
- FUT9 (fucosyltransferase 9)
- FAM114A1 (family with sequence similarity 114 member A1)
- B4GALT3 (beta-1,4-galactosyltransferase 3)
- VAV2 (vav guanine nucleotide exchange factor 2)
- BEX4 (brain expressed X-linked 4)
- SFT2D3 (SFT2 domain containing 3)
- ZC4H2 (zinc finger C4H2-type containing)
- SELENOH (selenoprotein H)
- XTBD1 (XRN2 binding domain containing 1)
- ACTG1 (actin gamma 1)
- GLRX5 (glutaredoxin 5)
- NUDT1 (nudix hydrolase 1)
- NR2C1 (nuclear receptor subfamily 2 group C member 1)
- ZNF821 (zinc finger protein 821)
- ELF1 (E74 like ETS transcription factor 1)
- YIF1B (Yip1 interacting factor homolog B, membrane trafficking protein)
- FLOT1 (flotillin 1)
- POLD1 (DNA polymerase delta 1, catalytic subunit)
- RANBP6 (RAN binding protein 6)
- CHD4 (chromodomain helicase DNA binding protein 4)
- LPGAT1 (lysophosphatidylglycerol acyltransferase 1)
- CCT2 (chaperonin containing TCP1 subunit 2)
- LCORL (ligand dependent nuclear receptor corepressor like)
- PGAM5 (PGAM family member 5, mitochondrial serine/threonine protein phosphatase)
- PPIP5K1 (diphosphoinositol pentakisphosphate kinase 1)
- TK1 (thymidine kinase 1)
- USO1 (USO1 vesicle transport factor)
- SSBP3 (single stranded DNA binding protein 3)
- COX4I1 (cytochrome c oxidase subunit 4I1)

Set: CDC34
cell division cycle 34. The protein encoded by this gene is a member of the ubiquitin-conjugating enzyme family. Ubiquitin-conjugating enzyme catalyzes the covalent attachment of ubiquitin to other proteins. This protein is a part of the large multiprotein complex, which is required for ubiquitin-mediated degradation of cell cycle G1 regulators, and for the initiation of DNA replication. [provided by RefSeq, Jul 2008] (NCBI Entrez Gene Database, 997)
